# AE-93-WW90_10uM

Organism: Homo sapiens
Source: Harmonizome dataset NIBR DRUG-seq U2OS MoA Box Gene Expression Profiles
Set type: drug perturbation
Association: gene-drug perturbation associations by differential expression of gene following drug perturbation
Measurement: gene expression by RNA-seq

Dose=10uM, Piclamilast, Phosphodiesterase IV Inhibitors targeting PDE4C, ENPP4 (Novartis, 154575)

Increased expression (24):
MT2A, BLOC1S1, ATP6V0B, RPL28, C12orf57, HDAC5, TIMP1, ITGB5, SDC4, RPL13A, PHC2, RPL18A, MYL2, TSTD1, IFI27L2, RPS15, POLR2I, ELOB, SPNS1, ETV4, RPS11, C19orf33, NENF, MFGE8

Decreased expression (29):
SCD, FDFT1, DHCR7, ERG28, S100A10, MSMO1, HMGCS1, STAMBP, ZFP36L2, SH3D19, INSIG1, ARHGEF10L, STARD4, CDC42BPA, FADS2, LGMN, DHX9, SOAT2, GLS2, FBXO22, ST13, AP1M2, CLPTM1L, LGALSL, C21orf91,
PSME3, NOL4L, TKT, ORC6

Link: https://pubchem.ncbi.nlm.nih.gov/compound/154575
